# MCF7 DECITABINE 1ΜM 24H

Organism: Homo sapiens
Source: Enrichr library Sciplex Drug Perturbation Signatures 2025
Set type: genes differentially expressed after treatment with a drug or compound
Resource: https://jaspar.elixir.no/

Up-regulated or higher (499):
AAK1 ABL2 ABR ACBD6 ACSL3 ACTR2 ADAR ADPGK AGFG1 AKR1A1 ANAPC5 ANKFY1 ANKIB1 ANKRD17 ANKRD26 ANKRD27 ANKRD50 ANXA2 AOPEP AP1S3 APBB2 APP APPBP2 APRT ARCN1
AREL1 ARHGAP12 ARID2 ARIH1 ARL15 ARPC4-TTLL3 ARSD ARSG ASXL1 ATAD2 ATG12 ATL3 ATP2B1 ATP5MC2 ATP6AP2 ATP6V0B ATXN2 ATXN7 AVL9 B4GALT1 BCAS3 BCAS4 BFAR BIRC6 BMPR1A
BPTF BRWD1 BSG BTBD7 BUD23 CABLES1 CALM2 CAMSAP2 CAPN1 CBR4 CCDC47 CCT4 CCT5 CDC42SE2 CDK17 CDYL CENPB CENPE CENPF CEP192 CEP95 CHD9 CLASP2 CLN6 CLNS1A
CNNM2 CNOT10 COBLL1 COL5A1 CREB3L2 CRK CSDE1 CSNK2A2 CTCF CTNNA1 CTNNB1 CTNND2 CUX1 CYB561 CYB5B CYFIP1 CYRIB DCAKD DCLK1 DCTPP1 DDX17 DDX60 DEK DENND4C DERL1
DHTKD1 DIP2B DLG5 DLGAP3 DNAJC2 DNAJC5 DNASE2 DOCK5 DPP8 DPY30 DSTYK DTNA DYNC1H1 ECI1 EEF1A2 EEF1D EEF2 EHBP1 EIF2AK2 EIF2S3 EIF3B EIF3H EIF4G1 EIF4G2 EIF5AL1
ENO1 ENOSF1 EPS15L1 ERBIN ERGIC1 ESCO1 EZH2 FAM120A FAM168A FBXW11 FEZ2 FLNA FOXK2 FOXO3 FRS2 FUT8 GABPB1 GALNT6 GAPDH GATAD2A GATAD2B GNAS GNB1 GNGT1 GOLM2
GPRC5A GRB2 GRID1 GSE1 GTF2IRD1 GTF2IRD2B H1-10 H3-3B HEATR1 HEATR6 HELZ2 HERC4 HERC6 HLA-E HMGB1 HNRNPAB HS2ST1 HSP90AA1 HSP90AB1 IDE IER3 IFI27 IFI6 INPP4B INTS2
IREB2 ISG15 ITGA2 ITGB3BP ITPK1 ITSN2 JMJD1C KANSL1 KDELR2 KDM2A KDM5B KHDC4 KMT2C KMT5B KPNA2 KPNB1 KRT8 KTN1 KYNU LAMA5 LAMTOR4 LARP4B LCOR LDAH LDLRAD4
LGALS3 LGALS3BP LNPEP LNX2 LONP2 LSM14A LTAP1 MAML3 MAP2K2 MAP2K4 MAP4K5 MARCHF5 MARK3 MARVELD3 MAVS MB21D2 MBNL1 MBOAT7 MCM3AP MECP2 MED12 MED13 MED13L METAP2 MGME1
MKI67 MLEC MLLT3 MPHOSPH10 MRPL13 MRTFA MSI2 MYADM MYL12A MYL12B MYO1E MYO5C MYO9B NAA35 NAV1 NCOA3 NEBL NECTIN2 NEDD4 NEO1 NFAT5 NFE2L2 NGLY1 NINL NME1
NMRAL1 NOL10 NPLOC4 NPRL3 NR6A1 NRIP1 NRP1 NSD1 NT5C2 NTN1 NUP214 NUP35 OAS3 OCLN OLA1 ORAI2 ORC3 OSBPL10 OST4 PA2G4 PACS1 PARP14 PAWR PCMTD1 PCSK6
PDS5A PEMT PFN1 PHIP PI4KA PIEZO1 PIP5K1A PLOD2 PMP22 PNISR POLR1A POLR2A POTEF POU2F1 PPFIA1 PPIB PPM1B PPM1D PPM1G PPP1R12B PPP1R13B PPP1R2 PPP2R2D PPP4C PPP6R2
PRKD2 PRPF4 PRPF40A PRR14L PSD3 PSMA7 PSMB5 PSMC5 PSMD2 PSMD4 PSMD6 PSME1 PTBP3 PTGES2 PTGES3 PTP4A1 PTPRK PUM1 PUS7 RAB6A RAB7A RANBP10 RAPGEF1 RBM47 RBPJ
RCOR1 RDX RERE RFWD3 RFX7 RGS17 RHPN2 RIGI RMND1 RNASE1 RNASEH1 RNF130 RNF216 ROCK1 RPL10A RPL13A RPL15 RPL18 RPL19 RPL23A RPL28 RPL30 RPL32 RPL34 RPL35
RPL35A RPL36A RPL37A RPL38 RPL4 RPL7A RPL8 RPLP0 RPLP1 RPS11 RPS14 RPS15 RPS16 RPS18 RPS19 RPS2 RPS23 RPS29 RPS3 RPS6KB1 RPS8 RPSA RRBP1 RRM1 RRM2
RSL1D1 RTCB RTN4 SCAP SCFD1 SELENOT SENP6 SEPTIN9 SERBP1 SETD2 SETD5 SF3B1 SF3B2 SFXN1 SH3D19 SHISA9 SIK3 SKA2 SLA2 SLC12A2 SLC16A6 SLC25A3 SLC30A9 SLC44A2 SLC7A5
SLC7A6 SLF2 SMC5 SNX27 SNX5 SOS1 SOX4 SP100 SPPL2A SPTBN1 SQSTM1 SRPK2 SRSF10 STAT1 STAU1 STT3B SUPT16H SYNCRIP TAF15 TANC2 TAOK3 TCF12 TEX10 TEX14 THOC7
TIAM1 TLK2 TMEM120B TMEM150C TMEM165 TMEM192 TMEM245 TMSB10 TNPO1 TOP1 TP53 TP53BP1 TPD52 TPI1 TPR TPX2 TRIM33 TRIP12 TRPM7 TSEN2 TUBA1A TUBA1B TUBB TUBB4B TULP3
TXNRD1 UBA2 UBAP2 UBE2E1 UBE2G2 UBE2H UBE2R2 UBL3 UBTF UBXN4 UNKL URB1 URI1 USP14 USP3 USP34 USP42 USP53 VCP VEZF1 VPS45 WARS1 WDR33 WDR5 WDR59
WWP1 XIAP XPO1 XPO5 XRCC5 XYLT1 YWHAQ YY1 YY1AP1 ZBTB2 ZBTB44 ZCCHC7 ZFAND3 ZFAND6 ZFHX3 ZFP36L2 ZHX2 ZKSCAN1 ZMYM2 ZMYND8 ZNF609 ZNF652 ZNF75A ZSWIM5

Down-regulated or lower (497):
NHSL1, CERCAM, CCDC57, DIP2C, SRRM1, GOLGB1, TRAPPC10, SHANK2, AURKAIP1, VDAC2, MYO1D, ADAMTS19, ATXN1, TBC1D9, MSMO1, CC2D1A, ACP6, ARFGEF1, RTN3, INSIG1, ANLN, TMTC2, DSCAM, PRICKLE2, TOB1,
KRT19, GFRA1, PIK3R1, DCAF7, DAAM1, SLC24A3, LRIF1, PRKAG2, EPB41L1, TPM4, NAALADL2, PPP2R5E, CCSER1, TLE1, NUCB1, RASA2, DENND1A, PIK3CB, BRIP1, PHACTR4, NCOR2, CA2, GPHN, MTA3, HIP1,
CD164, MIDEAS, SNX6, UBE4B, YWHAB, RABGAP1L, KCNMA1, GGA2, INTS6, AREG, NCOA1, KAT6B, SMURF1, MICU2, CD59, ARHGAP24, TENM3, SLC4A10, MEGF9, TPD52L2, LARGE1, SLC9A2, DDAH1, SLC1A5, SPOPL,
RAPGEFL1, PITPNC1, MVP, MAST4, PCSK1N, PDXK, PLCB4, AKAP11, ABCA12, CD9, ZFYVE28, TSC22D2, PDIA3, MAP3K1, KIF14, FLNB, NDUFS6, SUGP2, RABL6, EIF3A, PTK2, DNAJC1, CNOT2, VPS13B, TSLIG1,
PCYOX1, RPS6KA3, ACTN1, SASH1, LDLR, SORT1, PDSS2, AGPAT2, SLC2A10, ELP2, ITPRID2, TK1, UNK, ARMC9, MRNIP, MUC1, EPHA6, CDC123, RAB11FIP1, KRT18, LRBA, COPE, LRP10, MOCOS, FOXRED2,
MSH3, GAN, MYH9, CEP350, EXOC4, DSTN, PGR, STAU2, CA12, ZNF331, MAP3K5, PKN2, NBPF10, BMPER, MCTP1, FGF12, HERC2, WEE1, SERPINA3, SYTL2, PPM1E, HM13, DENND1B, LNX1, ATP6V0A1,
OSBPL9, STK24, CEP104, SULF2, TPT1, MACROD2, MACF1, HEBP2, PDE8A, SEZ6L2, SLC71A2, DDX6, TPM3, CORO1B, SAP130, MPP7, RALGAPA2, LONRF2, ULK2, NECAB1, RASSF8, IGF1R, ADGRV1, CDV3, TTC28,
SLC33A1, DLG1, NEDD9, GLCCI1, VAV2, HS3ST3A1, ESR1, FHIT, TPM1, GATA3, MIPOL1, HSPB1, TKT, PARD3, TRIM37, LTN1, NSRP1, RBFOX2, WNK1, CYB5D2, GAB2, PEDS1, FBP1, KIF4A, DIAPH3,
MECOM, ATRNL1, NUDT3, MROH1, PBRM1, TMEM64, MAP7, PCDH7, PARD6B, COP1, CLSTN2, NXNL2, SAP30BP, IGFBP4, PLXDC2, ABCC1, POC1B, CHD6, ABHD2, CCDC6, DOCK1, R3HDM2, HIF1A, ELAPOR1, PLXND1,
CUL3, DOK7, SFXN2, TTLL10, TRIM44, TLN2, SSR3, NBEA, LGR4, HS6ST3, ARID4B, IGSF3, TMEM178B, UTRN, SEMA3C, NCKAP5, NPAS3, RC3H2, DIS3L2, CEBPZ, CADPS2, TOP6BL, RAD51B, ANP32B, TET2,
MTCL2, CENPP, KLHDC10, ENSA, NEDD4L, CLTB, TFF1, FDPS, DNMBP, ZMPSTE24, CMIP, RPL37, SLC39A6, UGDH, SMYD3, AHCYL2, SLC38A10, LDLRAD3, IRF2BPL, UGCG, NBEAL1, COX6C, NIPSNAP1, VAV3, CSTPP1,
AFF1, PRR11, THBS1, KCND3, ELOF1, GAREM1, RAB31, TULP4, SIDT1, ASH1L, DIAPH2, GNA14, SUMF1, STAT3, BBX, ERBB4, UBR3, P3H4, TIAM2, HECTD4, NRCAM, CD63, LPP, DAG1, EHMT1,
PRKCE, SLC19A1, ATP1A4, GREB1L, PPDPF, DHFR, GSPT1, PRKCI, IGSF1, RPN1, CTSD, RBM8A, YWHAE, RRM2B, PTPRF, TRPS1, KDM2B, SLC7A2, AGAP1, LOC112694756, SYNE2, IQGAP1, ERBB3, RARS1, ZCCHC17,
PUM2, H2AC6, ARHGAP10, PPP2R5C, GALNT10, CERS4, EMP2, RPL12, PLD3, INF2, ZRANB3, MAN1A2, TRAPPC13, SYTL4, ARMH4, NUP210L, UGGT1, SLBP, ARHGAP35, GNG5, CPSF2, TRAPPC8, AGO2, GOLGA2, UBR1,
FKBP4, SDC4, AIFM1, BMP7, DSPP, NOTCH2, NIBAN2, HMCN1, BAZ2A, BICD1, ATP8B2, LAMP1, RABGAP1, IDH2, UST, EXOC6B, DIPK2A, NCAM2, AHNAK, ZBTB11, ADCY1, SLC19A2, NHERF1, DROSHA, FMN1,
HMCES, SPINT2, NSD2, FAF1, ATP1B3, ZER1, ASTN2, UBR2, PLEC, EVL, KNTC1, MALRD1, THSD4, TRAPPC9, FBXL20, FRAS1, CFDP1, HACE1, FIGN, RHOBTB3, COG4, SCARB2, CNKSR3, XBP1, PRDM2,
GULP1, CELSR2, PATJ, STC2, GALNT2, APOD, MRPS18B, SYAP1, NR2F2, CASK, LLGL2, PCLO, CCND1, IP6K2, CANX, WWOX, HIBCH, GREB1, TPRN, CELSR1, MCCC2, TMEM164, PCNA, HIVEP3, JARID2,
DPYD, FAM222B, S100A13, LRPAP1, HIPK2, GRTP1, MYO10, NRG3, CCDC170, CACNG4, SLC7A1, NBPF1, MYH14, STC1, ESYT1, UBR4, RPS6KA5, CLPTM1, PLCB1, MTSS1, JUP, EEA1, PRKCA, HNRNPA1, KLHL36,
VCL, ANKRD11, ITGB6, ITPR2, ACTG1, ISOC1, GRN, SEC11A, GRHL2, CMTM4, CADM1, ELOVL5, SMARCD2, CDC42BPA, ACTN4, CALCR, LPCAT1, RBM14-RBM4, JAK2, ITGB5, ANKS1B, MVD, HPCAL1, FAF2, ASXL2,
ZC3H18, CMTM8, TPCN1, H4C3, BRAT1, STK38, UBL4A, RGS6, ZNF736, ADAM10, SDK1, CLEC16A, GPC6, HELZ, LRSAM1, SPOP, SPTLC2, MYB, PUS1, FBXL17, AGR2, APLP2
